CPC013 HT29 6H-BRD-K63068307-10.0
Homo sapiens, Enrichr library LINCS L1000 Chem Pert

Set type: genes differentially expressed after treatment with a drug or compound
Resource: https://clue.io/

Up-regulated or higher (20):
- ADCY9 (adenylate cyclase 9)
- ADK (adenosine kinase)
- AFF1 (ALF transcription elongation factor 1)
- AGK (acylglycerol kinase)
- CAPN10 (calpain 10)
- CCNA2 (cyclin A2)
- DENR (density regulated re-initiation and release factor)
- EBP (EBP cholestenol delta-isomerase)
- EDA (ectodysplasin A)
- ELK1 (ETS transcription factor ELK1)
- GCAT (glycine C-acetyltransferase)
- GTF2H3 (general transcription factor IIH subunit 3)
- HECA (HECA ribonucleoprotein granule regulator)
- MRPL12 (mitochondrial ribosomal protein L12)
- NNT (nicotinamide nucleotide transhydrogenase)
- NPAS1 (neuronal PAS domain protein 1)
- NPHP4 (nephrocystin 4)
- PPAT (phosphoribosyl pyrophosphate amidotransferase)
- TCP11L1 (t-complex 11 like 1)
- WSB1 (WD repeat and SOCS box containing 1)

Down-regulated or lower (12):
AASS, ALDH3A2, AQP1, ARHGAP25, BBIP1, CLCNKB, DICER1, DPP6, EED, IL16, ITGA2B, ZNF10
